Organism: Homo sapiens
Source: Harmonizome dataset CMAP Signatures of Differentially Expressed Genes for Small Molecules
Set type: small molecule perturbation
Association: gene-small molecule associations by differential expression of gene following small molecule perturbation
Measurement: gene expression by microarray

Increased expression (98):
- AAAS (aladin WD repeat nucleoporin)
- AKR7A3 (aldo-keto reductase family 7 member A3)
- ASIC1 (acid sensing ion channel subunit 1)
- ATR (ATR checkpoint kinase)
- BAD (BCL2 associated agonist of cell death)
- BAG5 (BAG cochaperone 5)
- BLVRA (biliverdin reductase A)
- BMP2K (BMP2 inducible kinase)
- BPNT2 (3'(2'), 5'-bisphosphate nucleotidase 2)
- BRCA2 (BRCA2 DNA repair associated)
- CAPN10 (calpain 10)
- CASP6 (caspase 6)
- CBX5 (chromobox 5)
- CCHCR1 (coiled-coil alpha-helical rod protein 1)
- CCNE2 (cyclin E2)
- CDK1 (cyclin dependent kinase 1)
- CHEK1 (checkpoint kinase 1)
- CIZ1 (CDKN1A interacting zinc finger protein 1)
- CKB (creatine kinase B)
- CS (citrate synthase)
- DBF4 (DBF4-CDC7 kinase regulatory subunit)
- DBN1 (drebrin 1)
- DGCR8 (DGCR8 microprocessor complex subunit)
- DHFR (dihydrofolate reductase)
- DXO (decapping exoribonuclease)
- E2F1 (E2F transcription factor 1)
- FANCA (FA complementation group A)
- FBXO21 (F-box protein 21)
- FBXO9 (F-box protein 9)
- FLOT1 (flotillin 1)
- FZD2 (frizzled class receptor 2)
- GEMIN4 (gem nuclear organelle associated protein 4)
- GIT1 (GIT ArfGAP 1)
- GMEB1 (glucocorticoid modulatory element binding protein 1)
- GNA12 (G protein subunit alpha 12)
- HELLS (helicase, lymphoid specific)
- HEXIM1 (HEXIM P-TEFb complex subunit 1)
- IER3 (immediate early response 3)
- IL1RN (interleukin 1 receptor antagonist)
- JUN (Jun proto-oncogene, AP-1 transcription factor subunit)
- KBTBD4 (kelch repeat and BTB domain containing 4)
- KDM5A (lysine demethylase 5A)
- KLF10 (KLF transcription factor 10)
- KPNA1 (karyopherin subunit alpha 1)
- LCP2 (lymphocyte cytosolic protein 2)
- LDAH (lipid droplet associated hydrolase)
- LRRC37A2 (leucine rich repeat containing 37 member A2)
- LTB (lymphotoxin beta)
- MACIR (macrophage immunometabolism regulator)
- MICALL1 (MICAL like 1)
- MRM2 (mitochondrial rRNA methyltransferase 2)
- MRPL19 (mitochondrial ribosomal protein L19)
- MTRF1L (mitochondrial translation release factor 1 like)
- MYL10 (myosin light chain 10)
- NAA40 (N-alpha-acetyltransferase 40, NatD catalytic subunit)
- NBPF10 (NBPF member 10)
- NDRG2 (NDRG family member 2)
- NINJ1 (ninjurin 1)
- NR4A2 (nuclear receptor subfamily 4 group A member 2)
- ORC4 (origin recognition complex subunit 4)
- PCGF2 (polycomb group ring finger 2)
- PDGFA (platelet derived growth factor subunit A)
- PECAM1 (platelet and endothelial cell adhesion molecule 1)
- PLOD1 (procollagen-lysine,2-oxoglutarate 5-dioxygenase 1)
- PPP1R16B (protein phosphatase 1 regulatory subunit 16B)
- PPP1R2 (protein phosphatase 1 regulatory inhibitor subunit 2)
- PRELP (proline and arginine rich end leucine rich repeat protein)
- PSMD11 (proteasome 26S subunit, non-ATPase 11)
- PTMA (prothymosin alpha)
- PTX3 (pentraxin 3)
- RABL6 (RAB, member RAS oncogene family like 6)
- RBL2 (RB transcriptional corepressor like 2)
- RECQL4 (RecQ like helicase 4)
- RSAD1 (radical S-adenosyl methionine domain containing 1)
- SAT1 (spermidine/spermine N1-acetyltransferase 1)
- SCYL3 (SCY1 like pseudokinase 3)
- SEC23B (SEC23 homolog B, COPII component)
- SIDT2 (SID1 transmembrane family member 2)
- SMAD7 (SMAD family member 7)
- SNX11 (sorting nexin 11)
- SOS1 (SOS Ras/Rac guanine nucleotide exchange factor 1)
- SPATS2 (spermatogenesis associated serine rich 2)
- TAF12 (TATA-box binding protein associated factor 12)
- THTPA (thiamine triphosphatase)
- TMPRSS15 (transmembrane serine protease 15)
- TOB1 (transducer of ERBB2, 1)
- TPM1 (tropomyosin 1)
- TRAIP (TRAF interacting protein)
- TSPYL2 (TSPY like 2)
- TST (thiosulfate sulfurtransferase)
- TUBB3 (tubulin beta 3 class III)
- UBQLN4 (ubiquilin 4)
- UNC119B (unc-119 lipid binding chaperone B)
- WASF1 (WASP family member 1)
- YWHAQ (tyrosine 3-monooxygenase/tryptophan 5-monooxygenase activation protein theta)
- ZKSCAN4 (zinc finger with KRAB and SCAN domains 4)
- ZNF142 (zinc finger protein 142)
- ZNF250 (zinc finger protein 250)

Decreased expression (100):
- ABHD18 (abhydrolase domain containing 18)
- ARHGAP10 (Rho GTPase activating protein 10)
- ARHGAP15 (Rho GTPase activating protein 15)
- ATAD2B (ATPase family AAA domain containing 2B)
- ATP8B4 (ATPase phospholipid transporting 8B4 (putative))
- BAK1 (BCL2 antagonist/killer 1)
- CACNA2D3 (calcium voltage-gated channel auxiliary subunit alpha2delta 3)
- CASZ1 (castor zinc finger 1)
- CD82 (CD82 molecule)
- CER1 (cerberus 1, DAN family BMP antagonist)
- CHAC1 (ChaC glutathione specific gamma-glutamylcyclotransferase 1)
- CHST11 (carbohydrate sulfotransferase 11)
- CIRSR (corepressor of RBPJ and splicing regulator)
- CLPB (ClpB family mitochondrial disaggregase)
- CLTCL1 (clathrin heavy chain like 1)
- CRYBB2P1 (crystallin beta B2 pseudogene 1)
- CTDP1 (CTD phosphatase 1)
- CTSG (cathepsin G)
- DDX10 (DEAD-box helicase 10)
- DDX60 (DExD/H-box helicase 60)
- DLEU1 (deleted in lymphocytic leukemia 1)
- DOK2 (docking protein 2)
- DPYD (dihydropyrimidine dehydrogenase)
- EDEM2 (ER degradation enhancing alpha-mannosidase like protein 2)
- ELMO1 (engulfment and cell motility 1)
- ERO1A (endoplasmic reticulum oxidoreductase 1 alpha)
- FAM53B (family with sequence similarity 53 member B)
- FBXW4 (F-box and WD repeat domain containing 4)
- FMO4 (flavin containing dimethylaniline monoxygenase 4)
- FOCAD (focadhesin)
- FTO (FTO alpha-ketoglutarate dependent dioxygenase)
- GBP2 (guanylate binding protein 2)
- GNAZ (G protein subunit alpha z)
- HJURP (Holliday junction recognition protein)
- HMGB3P1 (high mobility group box 3 pseudogene 1)
- HSPA5 (heat shock protein family A (Hsp70) member 5)
- IKZF5 (IKAROS family zinc finger 5)
- IRF2BP1 (interferon regulatory factor 2 binding protein 1)
- ITPR1 (inositol 1,4,5-trisphosphate receptor type 1)
- KATNIP (katanin interacting protein)
- KCNN2 (potassium calcium-activated channel subfamily N member 2)
- KCTD20 (potassium channel tetramerization domain containing 20)
- KIF13B (kinesin family member 13B)
- KLHL12 (kelch like family member 12)
- LOC642236
- LPAR6 (lysophosphatidic acid receptor 6)
- LRRC8D (leucine rich repeat containing 8 VRAC subunit D)
- MGAM (maltase-glucoamylase)
- MITF (melanocyte inducing transcription factor)
- MRGBP (MRG domain binding protein)
- MX1 (MX dynamin like GTPase 1)
- NAGPA (N-acetylglucosamine-1-phosphodiester alpha-N-acetylglucosaminidase)
- NAT10 (N-acetyltransferase 10)
- NDUFB6 (NADH:ubiquinone oxidoreductase subunit B6)
- NOC2L (NOC2 like nucleolar associated transcriptional repressor)
- NUDT3 (nudix hydrolase 3)
- NUP93 (nucleoporin 93)
- OR2C1 (olfactory receptor family 2 subfamily C member 1)
- ORC1 (origin recognition complex subunit 1)
- ORM1 (orosomucoid 1)
- PAFAH1B3 (platelet activating factor acetylhydrolase 1b catalytic subunit 3)
- PAK1IP1 (PAK1 interacting protein 1)
- PANK4 (pantothenate kinase 4 (inactive))
- PARN (poly(A)-specific ribonuclease)
- PDSS2 (decaprenyl diphosphate synthase subunit 2)
- PIK3R5 (phosphoinositide-3-kinase regulatory subunit 5)
- PNPLA6 (patatin like domain 6, lysophospholipase)
- POP1 (POP1 ribonuclease P/MRP subunit)
- PSAT1 (phosphoserine aminotransferase 1)
- PSKH1 (protein serine kinase H1)
- QTRT2 (queuine tRNA-ribosyltransferase accessory subunit 2)
- RAB3IL1 (RAB3A interacting protein like 1)
- RAB4B (RAB4B, member RAS oncogene family)
- RABGGTA (Rab geranylgeranyltransferase subunit alpha)
- RBM15B (RNA binding motif protein 15B)
- RBM28 (RNA binding motif protein 28)
- RFTN1 (raftlin, lipid raft linker 1)
- RGL1 (ral guanine nucleotide dissociation stimulator like 1)
- RPS6KA4 (ribosomal protein S6 kinase A4)
- RPS6KC1 (ribosomal protein S6 kinase C1)
- RRP9 (ribosomal RNA processing 9, U3 small nucleolar RNA binding protein)
- SAMHD1 (SAM and HD domain containing deoxynucleoside triphosphate triphosphohydrolase 1)
- SLC12A2 (solute carrier family 12 member 2)
- SLC35C1 (solute carrier family 35 member C1)
- SLC7A7 (solute carrier family 7 member 7)
- STAC (SH3 and cysteine rich domain)
- STAG1 (STAG1 cohesin complex component)
- SUPT3H (SPT3 homolog, SAGA and STAGA complex component)
- SUPT5H (SPT5 homolog, DSIF elongation factor subunit)
- TCTN2 (tectonic family member 2)
- THG1L (tRNA-histidine guanylyltransferase 1 like)
- TOPORS (TOP1 binding arginine/serine rich protein, E3 ubiquitin ligase)
- TYW1 (tRNA-yW synthesizing protein 1 homolog)
- UBE2NL (ubiquitin conjugating enzyme E2 N like (gene/pseudogene))
- UBE2W (ubiquitin conjugating enzyme E2 W)
- UGGT2 (UDP-glucose glycoprotein glucosyltransferase 2)
- WDR70 (WD repeat domain 70)
- ZNF282 (zinc finger protein 282)
- ZNF721 (zinc finger protein 721)
- ZNRD2 (zinc ribbon domain containing 2)

Set: hycanthone-1614
